Gene list: BB-82-TP51_0.01uM
Species: Homo sapiens
Database: Harmonizome dataset NIBR DRUG-seq U2OS MoA Box Gene Expression Profiles
Description: Dose=0.01uM, Tegobuvir (Novartis, 23649154)
Link: https://pubchem.ncbi.nlm.nih.gov/compound/23649154
Set type: drug perturbation
Association: gene-drug perturbation associations by differential expression of gene following drug perturbation
Measurement: gene expression by RNA-seq

Increased expression (155):
RPS21, RPL37, RPLP1, RPL38, TMSB10, COX6B1, RPS29, RPS15, RPL35, RPLP2, UQCR10, C19orf33, RPL37A, RPS19, POLR2L, RPS27, RPL41, ROMO1, FAU, UBA52, RPL35A, RPS10, TMA7, RPL36, NDUFA9,
UBB, S100A2, RPL28, UBC, RPS9, RPS3, RPS26, COX6A1, UQCR11, MRPL14, COX5B, MZT2B, TMEM258, LGALS1, TMEM109, RPL18A, NDUFB9, RPL18, NDUFA3, RPL19, MT1E, SNRPC, NDUFB7, TIMP1, RPL39,
TIMM17B, MYL12B, TMEM256, ATP5F1E, BOLA2B, ANXA2, S100A6, UBL5, NDUFC2, C12orf57, MRPL40, TOMM5, NDUFA11, RPL8, ATP5ME, UQCRQ, RPL13A, ELOB, CISD3, RPS17, BLVRB, LAMTOR4, MT2A, ATP5MF, OST4,
LAGE3, SNRPD2, NDUFA6, RPS5, TPM2, NNMT, SNRPB, S100A9, GAPDH, S100A10, NDUFA2, NHP2, COX8A, NF2, MRPL41, CHURC1-FNTB, GADD45GIP1, NDUFAF8, SSR4, PFDN5, POLR2F, RPS15A, RPL34, PSMB6, ZNHIT1,
TIMM13, RPL22, PSMB3, MRPL52, MTLN, FES, MVP, C5orf46, LAMTOR1, ANXA1, HDGF, SEM1, HMGA1, TALDO1, MZT2A, RPL27, PSMC3, NDUFB10, DMAC1, NDUFB11, VPS28, GUK1, PHPT1, UQCRH, PSMB7,
RBX1, FIS1, PNKD, NME1-NME2, BOP1, CCNI, FUOM, RPL31, COX4I1, PRDX5, RPS11, NDUFA13, TIMM10, COX7A2, MRPL13, MICOS13, DDTL, RPSA, MRPL51, POMP, NAA38, ECI1, TNNI3, NDUFV3, TBCB,
TSTD1, KRT17, COMMD4, HSPB1, NDUFS8

Decreased expression (38):
NFKBIA, RXYLT1, LRRC37B, RBPJ, PPM1G, SAV1, UBAP2, MAGED1, SPG21, MCM3, RPL11, FHL2, MYL6, CMTM3, SFTPA2, DDB2, SF3B6, TOR1B, SPARC, RNPS1, TMED4, MYH10, FSTL1, KTN1, PKM,
ALDH9A1, PNMA1, ANKRD40, COTL1, ESYT1, UBAC1, CYTH3, HNRNPA2B1, DNMT1, KIF5B, YBX3, GOLGA4, RAD23B
